# GIMAP5

Organism: Homo sapiens
Source: Harmonizome dataset LINCS L1000 CMAP CRISPR Knockout Consensus Signatures
Set type: gene perturbation
Association: gene-gene associations by differential expression of gene A following perturbation of gene B
Measurement: gene expression by L1000 assay

GTPase, IMAP family member 5. This gene encodes a protein belonging to the GTP-binding superfamily and to the immuno-associated nucleotide (IAN) subfamily of nucleotide-binding proteins. In humans, the IAN subfamily genes are located in a cluster at 7q36.1. This gene encodes an antiapoptotic protein that functions in T-cell survival. Polymorphisms in this gene are associated with systemic lupus erythematosus. Read-through transcription exists between this gene and the neighboring upstream GIMAP1 (GTPase, IMAP family member 1) gene. [provided by RefSeq, Dec 2010] (NCBI Entrez Gene Database, 55340)

Increased expression (249):
EPCAM, LYZ, RPS4Y1, CEACAM6, ANXA3, TSPAN13, CXCL9, ADIRF, IFRD2, ID1, MNAT1, AGR2, NUSAP1, STEAP1, S100P, GJA1, SPINT2, TMT1A, CSTA, FOXF1, TSPAN8, RRS1, PTGER4, G0S2, DERA,
EIF5A, DSP, MS4A4A, SNHG32, KRT18, SPARCL1, KDM5D, KLF5, CPVL, RGS1, H2AC6, AOC1, CST1, SLC4A4, MXRA7, MMP9, THY1, VCAM1, GPX1, BANK1, DMTF1, ATG3, PHLDA1, MGP, LGR5,
CLEC7A, CCL19, EIF1AY, GREM1, IGFBP5, TARBP1, KYNU, COL11A1, JCHAIN, CLDN7, FGF13, MAFB, PLCB4, RRM2, SCNN1A, GUCY1A1, RIN2, RNASE6, PLBD1, FHL1, ID3, CRISP3, PLPP1, TOX, TPD52,
ASPN, PLAU, CDKN3, COL7A1, CSGALNACT1, CTSK, ENPP4, S100A8, ADAMDEC1, SIX1, KRCC1, CDH1, SH3YL1, H1-2, RCN2, MCUR1, FUCA1, VOPP1, REEP1, FGL2, TNS3, GZMB, FN1, GGH, CCL18,
DACH1, C2CD5, SERPINI1, CYB5A, CRIP1, COL6A1, SET, DNAJA3, C1QA, ESRP1, CAMK2N1, CCNB2, TFF1, TMEM176B, TSPAN1, HOXB13, BASP1, PDGFRA, TPM2, CXCL12, FERMT1, TMEM106C, C1QB, WWOX, C5AR1,
FXYD3, MRPL40, BAMBI, ODC1, FZD5, CEACAM8, TYMS, SORD, DNAJC15, PPID, SRSF7, FAM162A, ADRB2, COBLL1, MAF, SH3BP4, CLDN4, H2AC8, GPNMB, AOPEP, SMAD6, MNDA, CENPU, MGAM, SPATS2,
ACP5, AOX1, DPT, OXSR1, GPM6B, HEXB, CLDN3, POLR2J, ALDH3A1, NPY, EFNB2, MARCKS, UAP1, REEP5, SLC15A2, APOLD1, PSMB9, GPRC5A, CLEC4A, PLA2G7, TPM4, NAAA, HPCAL1, CTSS, PRKACB,
NPL, MYLK, TMEM230, STK39, HCP5, PARP2, ZMIZ1, RNF167, TWIST1, AXL, NMRK1, PITX1, KRT19, MFAP4, FCGR2A, PMP22, GALNT14, GZMK, POU4F1, KIF20A, SIM2, SLC3A1, CCNB1, PRPF4, SERPINB2,
RNF114, PCCA, PPP3CA, IRF8, LAMC2, GMDS, CREBL2, CHN2, RAB29, SNAP25, SLC39A8, ABCC4, FEZ2, COLEC12, PCNA, THAP11, MPC2, CD9, OLFM4, CRISPLD2, CDC20, COL9A3, CLGN, RFC4, SPARC,
TNC, C1R, AKR7A2, NUDT6, RPL26L1, ALCAM, CCNB1IP1, SNX5, P2RY14, COL1A2, RTN1, MAPK13, NDRG3, OLFML2B, PFKP, ADAMTS1, ENSA, PKIG, FXYD2, CYP2E1, GZMA, OVOL2, SMYD3, NPTXR

Decreased expression (249):
XIC, DLK1, IKBKE, SERPINA3, MBOAT7, PEG3, PRAME, RTN2, NES, PDGFD, NID1, CRABP1, GABRP, TUBB2A, RNPS1, RFTN1, CYP4B1, ABLIM1, STEAP3, SLC43A3, E2F2, TRIM22, MEIS2, NIBAN1, FGG,
PEG10, CCL20, ISYNA1, SUPV3L1, GCLM, ABCA8, IGF2BP3, PDZD2, OXTR, CREB3L2, IFIT3, ATP2B1, SPINK1, HAL, MX1, SLC35G2, AZGP1, MX2, FNDC3B, FOXO1, IFI44L, SUN1, NPTX2, DYRK3, DIRAS3,
CRABP2, GBP2, PITX3, GULP1, F3, GATA6, CD55, BTG1, TENT5A, FABP5, SERPINB4, TXNL4B, STAT5A, LGALS13, FASN, TMX4, OAS2, SPEN, CPOX, KLK11, USP6NL, ARID4A, GSTA1, SLC29A1, SPRY4,
PAEP, FZD7, ARL5A, NRIP3, FGB, NNAT, TRIB3, STAT6, MTF2, ARMCX2, SERPINB3, IDS, VTCN1, PDZK1IP1, MSRB1, ALDH1A2, DHCR7, NFE2, RORA, SOAT1, GALC, CYB5R2, ENTREP1, LORICRIN, GAREM1,
IFIT2, OBSL1, LIF, USP9X, ROPN1B, SCGB2A2, NCSTN, SLC34A2, DHRS2, KLK5, CITED1, KCNMB4, LGALS3BP, MAFG, PELI1, SASH1, HOXD1, CHI3L1, CXCL5, CA12, MCUB, SCARB1, CELF1, PLSCR3, LGR4,
TMEM255A, DCT, DPYD, GATAD2A, SEC24D, HSD17B11, KLHDC10, MED13, CD59, PPP2R3A, SCGB1D2, HABP2, MAGEA3, YME1L1, NSG1, PLCXD1, DDX11, WASL, SNCA, MIA, MS4A1, SEMA4C, ME1, BTG3, SLC6A14,
ELF5, CDC42EP4, CALR, KRT2, NCKAP1, INPP4B, FGA, CXCL6, WWTR1, HOMER1, OLFML2A, NT5E, DDB1, CDSN, CX3CL1, RHBDF1, IFIT1, BST2, VPS72, DENND2B, PRG2, RTP4, IL27RA, KRT1, CHRNA3,
MATN2, GDPD5, PRKAR1A, JUND, ZNF12, SOS1, ADGRE1, HOXA5, LY6E, ZFHX4, WIPI2, STS, TAX1BP1, PIM1, AGRN, MPDZ, ISG20, DEPP1, DRAM1, BRD4, MMP10, HYOU1, EGR3, CXCR4, SWAP70,
MYL4, IGSF1, NOTCH2, CDK2AP1, ARHGEF40, ZNF395, EIF2AK2, TUBA4A, YES1, MPO, IFITM3, TCN1, GREB1L, SPIB, GLB1L2, SMURF1, ACSL4, EDN3, RAI14, GJC1, TMEM131L, ZCCHC2, CHRNA1, SLC27A3, BPIFA1,
SLAMF1, LMAN1, MLEC, TAGLN2, FABP7, MARK4, MRPL19, INPPL1, CAMKK2, DMD, LY6D, L1CAM, PMEL, KLHDC8A, SAA4, CHD1L, MEX3D, MYO6, LSM5, SEZ6L2, PUDP, TCF7L2, PRSS21, SERPINA7

Link: https://ncbi.nlm.nih.gov/gene/55340
